HOXA9
Homo sapiens, Harmonizome dataset CM4AI KOLF21J CRISPRi Gene Perturbation Atlas

homeobox A9. In vertebrates, the genes encoding the class of transcription factors called homeobox genes are found in clusters named A, B, C, and D on four separate chromosomes. Expression of these proteins is spatially and temporally regulated during embryonic development. This gene is part of the A cluster on chromosome 7 and encodes a DNA-binding transcription factor which may regulate gene expression, morphogenesis, and differentiation. This gene is highly similar to the abdominal-B (Abd-B) gene of Drosophila. A specific translocation event which causes a fusion between this gene and the NUP98 gene has been associated with myeloid leukemogenesis. Read-through transcription exists between this gene and the upstream homeobox A10 (HOXA10) gene.[provided by RefSeq, Mar 2011] (NCBI Entrez Gene Database, 3205)

Set type: gene perturbation
Association: gene-gene perturbation associations by differential expression of gene A following perturbation of gene B
Measurement: gene expression by RNA-seq

Increased expression (206):
RAET1E, EPB42, CDKN2B, ELSPBP1, OLIG3, LILRB3, LILRB5, SSTR5, KCNRG, CYP4A11, PCDHGB3, SSTR1, SYCP2, TPBGL, TMPRSS11D, INHBC, ASB15, MS4A4A, GPR55, NANOS3, LYZL6, RFPL3, B3GNT6, MAS1, RXRG,
BTBD16, SCIN, PODN, OR4E2, TRAF7, TREML2, NPIPA3, FABP12, ANKRD34A, THRSP, CYP4F12, BSX, OR2AJ1, COXFA4L3, UMODL1, CPB1, GALP, PRB1, COXFA4L2, GBP3, YIPF7, GPR33, PNLIPRP3, HTRA4, CEACAM5,
SMLR1, SAG, ARX, GOLGA6L7, MAB21L4, GNG5B, EZHIP, CLEC20A, ARMH2, ODAPH, SPDYE9, PCARE, JAML, CFC1, LY6H, ZNF575, MAL, CLDN5, VIT, PTPRC, PTPRQ, RPS12, IL36G, AWAT2, SLC9A3,
CLEC17A, ZNF705D, GATA5, C4orf50, SYT15, LTB, ACE2, IL1R2, SAA2, FRMD7, P2RY13, NXNL1, KLF1, EBF3, C11orf42, VAV1, RPA4, PYHIN1, PMP2, NT5C1B, CALML6, OR4D2, CTRB1, CSF3R, ZC3H12D,
SLC17A8, ENTPD3, CPA2, ILDR2, CHI3L2, SLC6A13, C11orf16, WFDC8, TBX1, SCML4, PRR35, ARR3, OTC, RAD51AP2, RGS4, ZC2HC1B, MEPE, NNMT, WNT2, SYT5, IFNK, PLA2G5, TEX26, KCNK18, GOLGA8N,
VWC2L, ICAM5, ART1, AREG, LRRC31, LMAN1L, SPTA1, AHCY, KCNA3, CD34, PLGLB2, CAPSL, CASQ2, LPAR5, CHRNA5, PTMS, EXOSC7, CCDC93, SKA2, APBA3, WDR37, ALKBH4, STARD3, RPL29, SYS1,
G6PD, AQP11, EMILIN1, KIT, PLPP1, ZNF180, RP1L1, TXNRD2, PAQR7, PLD3, PEBP1, SLC25A1, GNPNAT1, RFX7, DUSP15, SYTL4, MAGIX, EFCAB9, DAAM1, HAUS8, CLMB, PLEKHB1, PUM1, GABRG2, RPL18A,
DDX21, ARPC4, SIRT7, EPRS1, ZNF782, RPL32, RPL34, NDUFB8, ZNF814, RNF4, CTNNAL1, VAPB, EIF2B1, C6orf132, SLIT1, PLXNB2, TSPYL5, ATP5MG, MAN1A1, ZRANB3, LIME1, CPOX, SPARCL1, FCGRT, TBC1D31,
FOXH1, CYP2S1, ZNF140, LIAS, PON3, CYP7B1

Decreased expression (122):
SOST, ZBED6, NOS3, CCDC33, RGPD6, SHOX, GABRD, DES, TRPV3, LCN15, RFPL2, HBZ, CACNA2D4, ATOH8, ZBBX, GLE1, IL33, GREM1, EBI3, TGM6, FRMPD2, TMPRSS12, ETV2, LGALS4, C19orf67,
DUSP10, RASSF10, SOCS5, HAS1, STARD6, RASA4, TMPPE, CLEC4A, IMPG1, DUSP29, DEFB131B, TMEM255A, CXCR4, HPX, NFILZ, ACOX2, ITPRID1, PIGL, PLCXD3, GZMM, SIGLEC15, P2RY11, RBM45, EMP3, PKIB,
NEK7, BRINP2, PDXK, SLC10A3, WRNIP1, PFKFB1, COL4A5, RDH16, CTXN1, ENO1, SLC16A6, SNTB1, RNF166, CDK8, SPEG, RAD51AP1, SCRN2, SF1, WDR5, UCHL5, RCC1, PIK3R4, ZFAND3, ITGA1, MINAR1,
AP3B2, SOWAHD, GTF3C4, NHLH1, CAMTA1, ZNF616, MAST1, PARD3, QRICH1, DENND4B, LDLRAD4, WNT3A, MYT1, EIF3M, ST6GALNAC4, EMC7, POLR3B, SP1, CAVIN1, TNIP2, AKAP3, OSTN, ILK, PAK2, NSUN7,
TKT, NECTIN2, KIAA0825, CLU, CD2AP, CEBPZ, BTBD2, SHMT2, SULF1, CCDC175, NFE2L3, CISD1, SNRPC, ABCC1, GEMIN5, SYT11, RPL38, SMAD3, CCN1, PFKL, ATP5MC2, SAMD8
